antimycin A
Homo sapiens, DSigDB

Evidence: expression signature from Connectivity Map microarrays

Down in HL60 cells (7):
ADM, BNIP3, BNIP3L, CCNE2, NUP98, SFPQ, TXNIP

Up in HL60 cells (1):
- LINC00273 (long independently transcribed non-coding RNA 273)

Up in MCF7 cells (12):
- AREG (amphiregulin)
- ASNS (asparagine synthetase (glutamine-hydrolyzing))
- ATF3 (activating transcription factor 3)
- CHAC1 (ChaC glutathione specific gamma-glutamylcyclotransferase 1)
- DDIT3 (DNA damage inducible transcript 3)
- DDIT4 (DNA damage inducible transcript 4)
- GDF15 (growth differentiation factor 15)
- INHBE (inhibin subunit beta E)
- LPIN1 (lipin 1)
- SLC7A11 (solute carrier family 7 member 11)
- TRIB3 (tribbles pseudokinase 3)
- VEGFA (vascular endothelial growth factor A)

Down in PC3 cells (1):
PPP1R10

Up in PC3 cells (1):
- DDIT4 (DNA damage inducible transcript 4)
